BRD-K20986251_BL-076_VCAP_6.0_h_10.0_um
Homo sapiens, Harmonizome dataset LINCS L1000 CMAP Signatures of Differentially Expressed Genes for Small Molecules

Set type: small molecule perturbation
Association: gene-small molecule associations by differential expression of gene following small molecule perturbation
Measurement: gene expression by L1000 assay

Increased expression (56):
1060P11.3, ACSL3, ANPEP, ANXA2, ANXA2P2, ANXA5, APOD, ASRGL1, ATP6V1G1, C1orf115, C6orf62, CD163, CSNK1A1, CYP1B1, DLG5, EGFR, ELAPOR1, ELOVL5, FKBP5, FOXO3, FUCA1, GABRP, GLRX, GLUL, IL6ST,
IRS2, KLF4, KLF9, LGMN, MAFB, MMP9, MSX1, MYBPC1, NFKBIA, PDE4B, PDLIM5, PIK3R1, S100A10, SAT1, SCGB1D2, SCGB2A2, SERPINA1, SERPINA3, SERPINB9, SERPINF1, SLC5A6, SOX9, SPDEF, SYBU, SYNM,
TFAP2C, TIPARP, TMT1A, YTHDF1, ZBTB16, ZBTB18

Decreased expression (29):
- BCHE (butyrylcholinesterase)
- CA12 (carbonic anhydrase 12)
- CCDC85B (coiled-coil domain containing 85B)
- CCND2 (cyclin D2)
- CX3CR1 (C-X3-C motif chemokine receptor 1)
- DEFB1 (defensin beta 1)
- EPHA3 (EPH receptor A3)
- GRWD1 (glutamate rich WD repeat containing 1)
- GUSBP11 (GUSB pseudogene 11)
- HOPX (HOP homeobox)
- IGFBP3 (insulin like growth factor binding protein 3)
- IGL (immunoglobulin lambda locus)
- IGLL3P (immunoglobulin lambda like polypeptide 3, pseudogene)
- LAMP5 (lysosome associated membrane protein 5)
- LGALS4 (galectin 4)
- MYC (MYC proto-oncogene, bHLH transcription factor)
- NREP (neuronal regeneration related protein)
- PDGFC (platelet derived growth factor C)
- PEG3 (paternally expressed 3)
- RBP1 (retinol binding protein 1)
- RGS5 (regulator of G protein signaling 5)
- SCG5 (secretogranin V)
- SST (somatostatin)
- TCF21 (transcription factor 21)
- TM4SF1 (transmembrane 4 L six family member 1)
- TMEM45A (transmembrane protein 45A)
- TSPAN8 (tetraspanin 8)
- TYRP1 (tyrosinase related protein 1)
- WT1 (WT1 transcription factor)
